Compound: HNMPA-(AM)3
Species: Homo sapiens
Database: DSigDB
Evidence: expression signature from Connectivity Map microarrays

Down in PC3 cells (5):
AP2B1 CCN2 PNN RAD23B TAF15
